Gene set: disulfiram-1369
Species: Homo sapiens
Database: Harmonizome dataset CMAP Signatures of Differentially Expressed Genes for Small Molecules
Set type: small molecule perturbation
Association: gene-small molecule associations by differential expression of gene following small molecule perturbation
Measurement: gene expression by microarray

Increased expression (99):
- ABHD3 (abhydrolase domain containing 3, phospholipase)
- ADPRM (ADP-ribose/CDP-alcohol diphosphatase, manganese dependent)
- ALAS1 (5'-aminolevulinate synthase 1)
- ALG13 (ALG13 UDP-N-acetylglucosaminyltransferase subunit)
- ARL4C (ARF like GTPase 4C)
- ASAH1 (N-acylsphingosine amidohydrolase 1)
- ATG13 (autophagy related 13)
- ATP2B1 (ATPase plasma membrane Ca2+ transporting 1)
- ATP2C1 (ATPase secretory pathway Ca2+ transporting 1)
- BAG3 (BAG cochaperone 3)
- BLTP1 (bridge-like lipid transfer protein family member 1)
- BLTP3B (bridge-like lipid transfer protein family member 3B)
- BMAL1 (basic helix-loop-helix ARNT like 1)
- BMPR1A (bone morphogenetic protein receptor type 1A)
- BSCL2 (BSCL2 lipid droplet biogenesis associated, seipin)
- CAPN10 (calpain 10)
- CCNG2 (cyclin G2)
- CCPG1 (cell cycle progression 1)
- CD164 (CD164 molecule)
- CD59 (CD59 molecule (CD59 blood group))
- CDC37 (cell division cycle 37, HSP90 cochaperone)
- CDKN2C (cyclin dependent kinase inhibitor 2C)
- CSNK1D (casein kinase 1 delta)
- DDAH2 (DDAH family member 2, ADMA-independent)
- DERL2 (derlin 2)
- DNAJB1 (DnaJ heat shock protein family (Hsp40) member B1)
- DNAJB4 (DnaJ heat shock protein family (Hsp40) member B4)
- DUS2 (dihydrouridine synthase 2)
- DUSP13B (dual specificity phosphatase 13B)
- ELMO2 (engulfment and cell motility 2)
- ENPP2 (ectonucleotide pyrophosphatase/phosphodiesterase 2)
- FKBP4 (FKBP prolyl isomerase 4)
- FTH1 (ferritin heavy chain 1)
- FTH1P5 (ferritin heavy chain 1 pseudogene 5)
- GAB2 (GRB2 associated binding protein 2)
- GADD45B (growth arrest and DNA damage inducible beta)
- GCLM (glutamate-cysteine ligase modifier subunit)
- GNAS (GNAS complex locus)
- GPR183 (G protein-coupled receptor 183)
- H2BC12L (H2B clustered histone 12 like)
- HSP90AA1 (heat shock protein 90 alpha family class A member 1)
- HSPA1A (heat shock protein family A (Hsp70) member 1A)
- HSPA4L (heat shock protein family A (Hsp70) member 4 like)
- HSPA6 (heat shock protein family A (Hsp70) member 6)
- HSPB1 (heat shock protein family B (small) member 1)
- HSPH1 (heat shock protein family H (Hsp110) member 1)
- ID2 (inhibitor of DNA binding 2)
- IER5 (immediate early response 5)
- IGFBP7 (insulin like growth factor binding protein 7)
- IRF2 (interferon regulatory factor 2)
- KRIT1 (KRIT1 ankyrin repeat containing)
- ME1 (malic enzyme 1)
- MT1E (metallothionein 1E)
- MT1F (metallothionein 1F)
- MT1G (metallothionein 1G)
- MT1H (metallothionein 1H)
- MT1HL1 (metallothionein 1H like 1)
- MT1M (metallothionein 1M)
- MT1X (metallothionein 1X)
- MT2A (metallothionein 2A)
- MT3 (metallothionein 3)
- MXD4 (MAX dimerization protein 4)
- NFX1 (nuclear transcription factor, X-box binding 1)
- NPL (N-acetylneuraminate pyruvate lyase)
- NQO1 (NAD(P)H quinone dehydrogenase 1)
- OSTM1 (osteoclastogenesis associated transmembrane protein 1)
- PLAA (phospholipase A2 activating protein)
- PPP1R16B (protein phosphatase 1 regulatory subunit 16B)
- PTX3 (pentraxin 3)
- RDH11 (retinol dehydrogenase 11)
- RECQL (RecQ like helicase)
- RECQL5 (RecQ like helicase 5)
- RGS2 (regulator of G protein signaling 2)
- RIMS3 (regulating synaptic membrane exocytosis 3)
- RPL37A (ribosomal protein L37a)
- S100A10 (S100 calcium binding protein A10)
- SAT1 (spermidine/spermine N1-acetyltransferase 1)
- SCYL3 (SCY1 like pseudokinase 3)
- SEC24D (SEC24 homolog D, COPII component)
- SGK1 (serum/glucocorticoid regulated kinase 1)
- SLC30A1 (solute carrier family 30 member 1)
- SOAT1 (sterol O-acyltransferase 1)
- SPATS2L (spermatogenesis associated serine rich 2 like)
- SQSTM1 (sequestosome 1)
- SSX2IP (SSX family member 2 interacting protein)
- STAM2 (signal transducing adaptor molecule 2)
- STK3 (serine/threonine kinase 3)
- TAF12 (TATA-box binding protein associated factor 12)
- TIA1 (TIA1 cytotoxic granule associated RNA binding protein)
- TNFAIP6 (TNF alpha induced protein 6)
- TPD52 (tumor protein D52)
- TRABD (TraB domain containing)
- TRIB1 (tribbles pseudokinase 1)
- TSPAN31 (tetraspanin 31)
- TSPYL2 (TSPY like 2)
- USF2 (upstream transcription factor 2, c-fos interacting)
- WHR1 (winged helix repair factor 1)
- WSB1 (WD repeat and SOCS box containing 1)
- ZC3H7A (zinc finger CCCH-type containing 7A)

Decreased expression (99):
- PES1 (pescadillo ribosomal biogenesis factor 1)
- CPA4 (carboxypeptidase A4)
- DFFB (DNA fragmentation factor subunit beta)
- PIK3R5 (phosphoinositide-3-kinase regulatory subunit 5)
- ZIM2 (zinc finger imprinted 2)
- DNAJC3 (DnaJ heat shock protein family (Hsp40) member C3)
- SPRING1 (SREBF pathway regulator in golgi 1)
- MBOAT2 (membrane bound glycerophospholipid O-acyltransferase 2)
- ADRM1 (ADRM1 26S proteasome ubiquitin receptor)
- KIAA0930 (KIAA0930)
- SLC16A10 (solute carrier family 16 member 10)
- PCDHGB5 (protocadherin gamma subfamily B, 5)
- SCN10A (sodium voltage-gated channel alpha subunit 10)
- PAM16 (presequence translocase associated motor 16)
- MRM1 (mitochondrial rRNA methyltransferase 1)
- ZNF529 (zinc finger protein 529)
- TIAM2 (TIAM Rac1 associated GEF 2)
- ACVR2A (activin A receptor type 2A)
- PRTN3 (proteinase 3)
- MTHFS (methenyltetrahydrofolate synthetase)
- DDX54 (DEAD-box helicase 54)
- PDLIM2 (PDZ and LIM domain 2)
- CHST5 (carbohydrate sulfotransferase 5)
- DYNC1H1 (dynein cytoplasmic 1 heavy chain 1)
- TNKS2 (tankyrase 2)
- LAS1L (LAS1 like ribosome biogenesis factor)
- EIF2S3 (eukaryotic translation initiation factor 2 subunit gamma)
- IL2RB (interleukin 2 receptor subunit beta)
- NOL6 (nucleolar protein 6)
- NOTCH1 (notch receptor 1)
- MXRA8 (matrix remodeling associated 8)
- WDR19 (WD repeat domain 19)
- RBMS3 (RNA binding motif single stranded interacting protein 3)
- INO80D (INO80 complex subunit D)
- KIFC1 (kinesin family member C1)
- PAGR1 (PAXIP1 associated glutamate rich protein 1)
- ACVR2B (activin A receptor type 2B)
- CATSPERZ (catsper channel auxiliary subunit zeta)
- IFITM3 (interferon induced transmembrane protein 3)
- ACTR8 (actin related protein 8)
- CHAC1 (ChaC glutathione specific gamma-glutamylcyclotransferase 1)
- RRS1 (regulator of ribosome synthesis 1)
- C8ORF60
- GATAD2A (GATA zinc finger domain containing 2A)
- GALNT6 (polypeptide N-acetylgalactosaminyltransferase 6)
- PFAS (phosphoribosylformylglycinamidine synthase)
- KIAA0894
- STC2 (stanniocalcin 2)
- POP1 (POP1 ribonuclease P/MRP subunit)
- SIRT6 (sirtuin 6)
- DEXI (Dexi homolog)
- ZC3H3 (zinc finger CCCH-type containing 3)
- GPR27 (G protein-coupled receptor 27)
- NUDT9 (nudix hydrolase 9)
- RCL1 (RNA terminal phosphate cyclase like 1)
- LZTR1 (leucine zipper like post translational regulator 1)
- NTHL1 (nth like DNA glycosylase 1)
- TDRD7 (tudor domain containing 7)
- DEAF1 (DEAF1 transcription factor)
- LRPAP1 (LDL receptor related protein associated protein 1)
- PPAT (phosphoribosyl pyrophosphate amidotransferase)
- SUZ12P1 (SUZ12 pseudogene 1)
- LPCAT1 (lysophosphatidylcholine acyltransferase 1)
- E4F1 (E4F transcription factor 1)
- CLTCL1 (clathrin heavy chain like 1)
- PRPF19 (pre-mRNA processing factor 19)
- IMPDH1 (inosine monophosphate dehydrogenase 1)
- SLC16A7 (solute carrier family 16 member 7)
- ADGRA3 (adhesion G protein-coupled receptor A3)
- KIF5A (kinesin family member 5A)
- NAT10 (N-acetyltransferase 10)
- GPD1L (glycerol-3-phosphate dehydrogenase 1 like)
- PWP2 (PWP2 small subunit processome component)
- PRR14L (proline rich 14 like)
- GTF2H4 (general transcription factor IIH subunit 4)
- GNG3 (G protein subunit gamma 3)
- CLDN11 (claudin 11)
- ZSCAN26 (zinc finger and SCAN domain containing 26)
- XDH (xanthine dehydrogenase)
- NCKAP1L (NCK associated protein 1 like)
- STAC (SH3 and cysteine rich domain)
- GLB1L2 (galactosidase beta 1 like 2)
- PEX26 (peroxisomal biogenesis factor 26)
- RRP9 (ribosomal RNA processing 9, U3 small nucleolar RNA binding protein)
- NECAB3 (N-terminal EF-hand calcium binding protein 3)
- NUBP2 (NUBP iron-sulfur cluster assembly factor 2, cytosolic)
- SLC9A1 (solute carrier family 9 member A1)
- TERT (telomerase reverse transcriptase)
- COQ4 (coenzyme Q4)
- NAGPA (N-acetylglucosamine-1-phosphodiester alpha-N-acetylglucosaminidase)
- ELANE (elastase, neutrophil expressed)
- SCAMP5 (secretory carrier membrane protein 5)
- DLEU1 (deleted in lymphocytic leukemia 1)
- RFTN1 (raftlin, lipid raft linker 1)
- MTERF4 (mitochondrial transcription termination factor 4)
- GTPBP6 (GTP binding protein 6)
- ARB2A (ARB2 cotranscriptional regulator A)
- PISD (phosphatidylserine decarboxylase)
- PPP1R14D (protein phosphatase 1 regulatory inhibitor subunit 14D)
